# CPC006 MDST8 6H-imd 0354-10.0

Organism: Homo sapiens
Source: Enrichr library LINCS L1000 Chem Pert
Set type: genes differentially expressed after treatment with a drug or compound
Resource: https://clue.io/

Up-regulated or higher (93):
- MNAT1 (MNAT1 component of CDK activating kinase)
- DDX28 (DEAD-box helicase 28)
- HEG1 (heart development protein with EGF like domains 1)
- COPS7A (COP9 signalosome subunit 7A)
- IMPDH1 (inosine monophosphate dehydrogenase 1)
- CST8 (cystatin 8)
- ATP11A (ATPase phospholipid transporting 11A)
- EZH1 (enhancer of zeste 1 polycomb repressive complex 2 subunit)
- MYLK (myosin light chain kinase)
- CD244 (CD244 molecule)
- HSD17B11 (hydroxysteroid 17-beta dehydrogenase 11)
- AAMDC (adipogenesis associated Mth938 domain containing)
- BZW1 (basic leucine zipper and W2 domains 1)
- CTF1 (cardiotrophin 1)
- CASP10 (caspase 10)
- NTRK2 (neurotrophic receptor tyrosine kinase 2)
- NPM3 (nucleophosmin/nucleoplasmin 3)
- JPT2 (Jupiter microtubule associated homolog 2)
- CXCR4 (C-X-C motif chemokine receptor 4)
- LDAH (lipid droplet associated hydrolase)
- ASRGL1 (asparaginase and isoaspartyl peptidase 1)
- CDH3 (cadherin 3)
- MAGEB2 (MAGE family member B2)
- DEFB1 (defensin beta 1)
- SDHB (succinate dehydrogenase complex iron sulfur subunit B)
- ATXN10 (ataxin 10)
- UBE2C (ubiquitin conjugating enzyme E2 C)
- CRLF2 (cytokine receptor like factor 2)
- ATP1A1 (ATPase Na+/K+ transporting subunit alpha 1)
- CRCP (CGRP receptor component)
- EMX1 (empty spiracles homeobox 1)
- PPP2R2D (protein phosphatase 2 regulatory subunit Bdelta)
- ELOVL2 (ELOVL fatty acid elongase 2)
- ACO2 (aconitase 2)
- CBX4 (chromobox 4)
- UBQLN2 (ubiquilin 2)
- ARRB2 (arrestin beta 2)
- BEX4 (brain expressed X-linked 4)
- NOP14-AS1 (NOP14 antisense RNA 1)
- GLYR1 (glyoxylate reductase 1 homolog)
- PIP4K2B (phosphatidylinositol-5-phosphate 4-kinase type 2 beta)
- ADCY2 (adenylate cyclase 2)
- CROCC (ciliary rootlet coiled-coil, rootletin)
- COL1A1 (collagen type I alpha 1 chain)
- KLK8 (kallikrein related peptidase 8)
- CD6 (CD6 molecule)
- PTK2B (protein tyrosine kinase 2 beta)
- ACTG1 (actin gamma 1)
- GYS1 (glycogen synthase 1)
- CCL25 (C-C motif chemokine ligand 25)
- CMC2 (C-X9-C motif containing 2)
- GRID2 (glutamate ionotropic receptor delta type subunit 2)
- CCDC15 (coiled-coil domain containing 15)
- DCAF10 (DDB1 and CUL4 associated factor 10)
- AP2S1 (adaptor related protein complex 2 subunit sigma 1)
- CXCR3 (C-X-C motif chemokine receptor 3)
- CCT8L2 (chaperonin containing TCP1 subunit 8 like 2)
- CSHL1 (chorionic somatomammotropin hormone like 1)
- MEAK7 (MTOR associated protein MEAK7)
- NSUN6 (NOP2/Sun RNA methyltransferase 6)
- CPA4 (carboxypeptidase A4)
- MAIP1 (matrix AAA peptidase interacting protein 1)
- EPOR (erythropoietin receptor)
- ADAMTS8 (ADAM metallopeptidase with thrombospondin type 1 motif 8)
- KIFC3 (kinesin family member C3)
- ADRB2 (adrenoceptor beta 2)
- CD3E (CD3 epsilon subunit of T-cell receptor complex)
- ADH5 (alcohol dehydrogenase 5 (class III), chi polypeptide)
- MVB12B (multivesicular body subunit 12B)
- UTP25 (UTP25 small subunit processome component)
- ASCL1 (achaete-scute family bHLH transcription factor 1)
- RBM15B (RNA binding motif protein 15B)
- ARID5A (AT-rich interaction domain 5A)
- CASP5 (caspase 5)
- C5 (complement C5)
- OGFOD1 (2-oxoglutarate and iron dependent oxygenase domain containing 1)
- FZD1 (frizzled class receptor 1)
- GAPVD1 (GTPase activating protein and VPS9 domains 1)
- SLC27A3 (solute carrier family 27 member 3)
- CASP4 (caspase 4)
- DGKE (diacylglycerol kinase epsilon)
- MAGOHB (mago homolog B, exon junction complex subunit)
- ANGEL2 (angel homolog 2)
- ITGA4 (integrin subunit alpha 4)
- CREB1 (cAMP responsive element binding protein 1)
- ATXN3 (ataxin 3)
- VAMP3 (vesicle associated membrane protein 3)
- GDI2 (GDP dissociation inhibitor 2)
- FBXL12 (F-box and leucine rich repeat protein 12)
- BCR (BCR activator of RhoGEF and GTPase)
- COX16 (cytochrome c oxidase assembly factor COX16)
- SNCA (synuclein alpha)
- CDH6 (cadherin 6)

Down-regulated or lower (72):
CD82, APOE, ITGA8, ARHGAP33, EID1, HDC, PDE4DIP, STX1A, PPP1R7, CRB1, EIF4B, CD7, ADRA1A, NPRL3, B4GALT1, EIF5A, CLEC7A, HLF, NPAS1, APOOL, CETN3, ATXN2L, CAPN9, C6orf62, ATXN7L1,
HLTF, NCK2, CELF2, CYP1A1, SNX6, HBB, ALMS1, SEC61A2, SOS2, PPP2R5D, IDUA, ZNF83, MELK, CLSTN1, CDK10, PTPN6, BLMH, ABHD6, AHCYL2, PPID, CLIC3, CRYZ, CFLAR, AAK1, SNTB2,
IQCH, AFF1, MAPKBP1, XBP1, BCL2L13, CDC42, NRIP3, IGF1R, DNTTIP2, IL16, PGRMC1, PTPN13, CCL18, CD3G, DECR1, CD4, PYY, HSPH1, ZFAND5, HRH3, ACOX1, TMT1A
